# LY-2603618

Organism: Homo sapiens
Source: Enrichr library LINCS L1000 Chem Pert Consensus Sigs
Set type: genes differentially expressed after treatment with a drug or compound
Resource: https://maayanlab.cloud/sigcom-lincs/#/Download

Up-regulated or higher (240):
ACAT2, AEN, AK1, AKAP8L, ALDH1A3, ALOX15B, AMIGO2, ANKRD10, ANXA3, AP2S1, AREG, ATF1, ATF3, ATF4, ATF5, AURKA, BASP1, BAX, BCL2L1, BCL3, BTG2, C1QA, C7, CAVIN3, CCDC92,
CCL18, CCL2, CCN1, CCNG2, CCP110, CD70, CDA, CDC34, CDC42EP3, CDK7, CDKN1A, CEBPA, CHAC1, CHORDC1, CITED2, CKS2, CLEC7A, CLGN, COL4A5, CRK, CRY1, CST3, CXCL2, CXCL8, DCN,
DDA1, DDB2, DHCR7, DLX2, DNAJA3, DNAJB2, DRAM1, DSE, DUSP14, DUSP4, DUSP5, DUSP6, EEF1A2, EGR1, EGR2, EGR3, ELP5, EPHA2, F13A1, FADS2, FAS, FCGR2B, FCGR2C, FDPS, FDXR,
FGFBP1, FHL2, FILIP1L, FOS, FOSB, FOSL1, G0S2, GADD45A, GATA2, GCH1, GDE1, GDF15, GEM, GLRX2, GLS, GOLGA8H, GPX1, GSDME, HES1, HMGCS1, HOPX, HPGD, HSD11B1, HSD17B7, ID2,
IDI1, IER2, IER3, IER5, IFI30, IGFBP2, IL32, IMPA1, INHBA, INPP1, INSIG1, IP6K2, IRS2, ISCU, ISG15, ITGAE, ITGAM, JUNB, KIF14, KIF1A, KIF20A, KLC2, KLF10, KRT10, KRT14,
KRT16, KRT17, KRT23, KRT7, LAMA2, LDLR, LGALS3BP, LSS, LY96, MAFF, MAP7D1, MAPKBP1, MCL1, MGAT2, MICALL1, MMP7, MOXD1, MRPS12, MS4A4A, MSMO1, MTMR6, NCF2, NFKB1, NFKBIA, NNMT,
NOP2, NOTCH1, NPTX2, NR4A1, NSDHL, NXF1, OAS3, P4HTM, PDLIM7, PFDN2, PFDN4, PHLDA2, PHLDA3, PINK1, PLA2G4C, PLAU, PLK2, PLXNC1, PMAIP1, PPM1D, PPP1R15A, PROCR, PRSS3, PSMA4, PSMD8,
PSRC1, PTGER4, PTGIS, PTPRC, PTPRE, PTS, PYCARD, RELB, RFTN1, RFX5, RGS2, RHOD, RND3, RNF19B, RNF6, RNPS1, RPS27L, RTN2, S100A11, S100A2, SCD, SCG5, SERPINB2, SESN1, SF3B4,
SH2B3, SLC25A14, SLC2A6, SLC31A2, SMTN, SNAI2, SOCS1, SPRR2B, SQLE, TAX1BP3, TGFBI, TIGAR, TIMP1, TIPARP, TMEM158, TNFAIP2, TNFAIP3, TNFRSF10B, TNFRSF12A, TNFSF9, TNIP1, TPSAB1, TPSB2, TRIAP1, TRIB3,
TRIM22, TUFT1, TXNDC9, UBE2M, UBE2Q1, UBE2S, UFM1, UQCRFS1, VAMP1, VDR, WASHC4, WTAP, ZBED2, ZFAND6, ZMAT3

Down-regulated or lower (250):
A2M, ADAM10, ADD3, AFP, AGO1, AHNAK, AHSG, AK4, AKR1C1, AKR1C2, AKR1C3, ALDH6A1, ANG, ANO10, ANXA1, ANXA11, APOA2, APOB, APOM, AQP1, AQP3, ARFGEF1, ATAD2, ATP1A1, ATXN7L3B,
AUTS2, B4GALT4, BCR, BMP6, BPHL, BRCA1, CAST, CDC25B, CDH1, CDK2, CENPU, CFI, CHD7, CHEK1, CHEK2, CHN1, CHPT1, CLDN3, COG5, COL1A2, COL21A1, CRIP1, CRISP3, CRYAB, CSE1L,
CYP4B1, DAXX, DCLRE1C, DCUN1D4, DDAH2, DEPP1, DHTKD1, DIP2C, DSCC1, DTL, ECPAS, EDNRB, EFHD1, EIF3E, EIF3L, EIF4B, ELF3, EML4, EMP2, EPCAM, ERBB2, ERBIN, ESRP1, FAM107A, FAM171A1,
FANCG, FCGBP, FGFR1, FGFR3, FOLR1, FTO, FXR1, FYB1, GABRP, GCLC, GDI2, GINS2, GLUD1, GLUD2, GLUL, GMDS, GMPS, GNAL, GPC3, GPD1L, GPM6A, GPRC5B, GRB7, GSR, HACD3,
HAT1, HBB, HELLS, HEY2, HILPDA, HLA-DQA1, HNRNPA3, HPRT1, HSD11B2, HSPD1, IDH2, IDO1, IGFBP5, IMPA2, INAVA, INSR, IRX5, ITGA6, ITPR3, IVNS1ABP, JCHAIN, KRT19, KYNU, LBH, LEF1,
LPP, LRIG1, LTBP1, MAGEH1, MAMLD1, MAP2K6, MATN2, MCM10, MCM2, MCM5, MCM6, MDK, MELK, MGA, MGP, MLF1, MME, MMP12, MSH2, MUC16, MUC4, MXI1, MXRA5, MYH10, NCAPG2,
NCOA4, NDRG2, NEBL, NFIB, NHERF1, NQO2, NR3C2, NTRK2, NUCB2, NUCKS1, NUP155, NUP205, NUP85, OAT, OGA, OLFM4, PACSIN3, PBLD, PDIA3, PDIA4, PDZD8, PGAP3, PIK3CB, PIK3R1, PIP4K2A,
PKP4, PLCB1, PLPPR1, PODXL, POLE2, PRAME, PRIM1, PRKDC, PROM1, PRR15L, RAD54B, RARRES1, RBBP4, RCAN1, RELN, RFC2, RFC4, RGS5, RHOBTB3, RPA1, RREB1, RRM1, S100A7, SCARB2, SCGB1A1,
SDC2, SELENOP, SELL, SEMA5A, SERINC5, SERPINA1, SERPINA3, SERPINI1, SFRP1, SLC1A1, SLC25A13, SLC35A3, SNCAIP, SNX13, SOD1, SORL1, SPARC, SPARCL1, SRC, STC1, STT3A, SYNE2, TACSTD2, TALDO1, TATDN2,
TBL1XR1, TCTN2, TF, TFDP2, TGFBR3, TIMELESS, TNIK, TOMM20, TPD52, TSPAN3, TSPAN7, TSPYL5, TTC3, TUBB, UCP2, VWF, WEE1, WFDC2, WNT5A, YWHAZ, ZBTB16, ZHX2, ZNF217, ZNF586, ZSCAN18
